Organism: Homo sapiens
Source: Enrichr library LINCS L1000 Chem Pert
Set type: genes differentially expressed after treatment with a drug or compound
Resource: https://clue.io/

Up-regulated or higher (131):
ALDH7A1 FAM30A FAIM BCL10 ETF1 ITGB4 DR1 ART1 CLDN7 SH3BP5 EMC7 SLC5A6 DBP SDHAF3 HNF4G BTG1 LAP3 TBC1D13 LNPEP CWC25 EDA BAX CLCNKB HGD KCNK10
ANXA11 AAGAB UBQLN2 NRTN PHKB TRPM3 PAX8 DHRS7 CYP51A1 MNAT1 ARSD C8orf33 DMP1 CXCR5 COL8A2 AP1M2 CAV2 EGF CEP43 ALG12 CDH9 AP2S1 ATP6V0A1 ATP11A NOP14-AS1
FBLN1 DYNC2LI1 FGF14 CDC45 KLF2 AFF1 ARHGAP33 ATXN10 NOS3 DRD2 JPT2 APBA1 HDGFL3 MOCS2 KNL1 PPIA IFNGR1 AKAP6 UBE2C FBXL12 RAP1GAP ACTG1 KCNK15 GCLC HCG4B
SLC26A1 CYP2A7P1 RPL37 SYK SLC14A2 AKR1B1 CENPS TAX1BP1 ACACA PCLAF ADSL HAVCR1 ALPG BCKDK ARHGAP28 C1orf35 EPOR CLCN6 GPR22 CPN2 HNF4A PTPRJ DDB1 DNAJC24 EN1
NUDT7 TRIM13 SNHG32 BMP10 TANK HSPB6 ATP1A1 ARHGAP35 KCNA5 ATP5F1D BCL6 ATXN2L LAMB4 LOC145678 APOOL AGO2 DMWD ZRSR2 ALDH18A1 DTNA CD244 OPRM1 DUT ARID5B CLDN15
LOXL3 NRSN2 CEP85 CLIP1 PRPSAP2 TMT1A

Down-regulated or lower (153):
CNDP2, HBB, ICAM3, TUBB6, KRT31, AICDA, BCAN, BRCA2, ARL1, STAT5B, RFX5, CTRB2, LIPA, PRKAB1, ARHGAP33, GGTLC2, CCND3, SIGLEC8, ARHGAP25, DDX3X, HECA, MAPKAPK2, LRRC15, ANK1, GTF3C2,
PCM1, DRAM1, BCAT2, VAT1, GYG2, RECK, ADCK2, ADCY2, RPN1, EIF2B3, SPAG7, MELK, CFAP20, BHLHE40, CYP7B1, ADAM28, ACAA1, ATXN7L1, SNHG20, GFI1B, TRAPPC13, FOXO4, C3, NOSIP, AMACR,
AURKA, TMCO1, ENY2, EGFR, CYP4F11, DEGS1, AP3S2, CUL9, C2CD2, PPIE, AADAC, ADCY1, TLCD3A, FH, CARD10, CSPP1, CA4, CREBBP, NRAS, CFLAR, ATP8B4, UBE2J1, HTR3A, BZW1, BPIFA1,
STAT3, CORO1C, HTR2C, HESX1, CHL1, PTMA, CD320, ATF6, TAPBPL, SINHCAF, HMGXB3, SMC4, CES2, AMPD1, GRK6, CHN2, USP6NL, NUS1P3, AGXT, ZNF274, PDLIM1, FXYD7, TALDO1, CYP4A11, CLN3,
HLA-B, TP53BP1, RPA3, SLC19A4P, ZNF586, DUSP1, EED, TSPAN4, ASGR2, ADK, CEP135, ATP6V0A1, DNAH3, QTMAN, FCGBP, SPICE1, ANXA5, ACHE, GALE, SMNDC1, HDAC6, HS6ST1, ARFRP1, CDC25B, SKP1,
CACNA1I, APOC4, APPBP2, DAPP1, KIF14, CACNA2D1, FBXW4P1, CSRP1, CUL4A, NIT1, MROH7, APOF, PTPRF, DECR1, NGRN, JMJD7, NNT, CALML4, HERC2P3, HROB, FBXO38, CTTN, USP14, DCAF16, KAZN,
DNAJB6, DYNC1LI2, GTF2E2

Set: CPC006 A549 6H-cot-10b-44.4
